# CPC006 NCIH596 6H-tg101348-11.1

Organism: Homo sapiens
Source: Enrichr library LINCS L1000 Chem Pert
Set type: genes differentially expressed after treatment with a drug or compound
Resource: https://clue.io/

Up-regulated or higher (93):
ULK2, YIF1B, DECR2, COPS7B, OGFRL1, CIB2, GABRA6, TRAPPC11, NOX4, ADCK2, BIN3, TBC1D1, DTX2, HSPA1L, NPM1, IGFBP1, PTGDR, NPAS1, NPM3, ARG2, ADAM20, APOE, FOSL2, C5, AMDHD2,
HTR3A, IGFBP2, APRT, API5, ELP4, NOTCH1, GHR, ESM1, CTBP2, PPIG, ARHGAP28, CDC45, AURKB, CALU, CRISP1, CNPPD1, CDC14A, IFNGR1, VWA7, NCR3, PDIA6, GALR2, KDM3A, FRS2, CHML,
ASAP3, BIRC5, BIRC2, HBS1L, CAPN10, CCNC, PTPRC, GET3, TUBB6, CCHCR1, EI24, DNAJC6, HTR2C, NAV2, XK, CRTAP, IGSF9B, SORBS3, TLCD3A, CBFA2T2, LIPA, GTF2H3, C1GALT1, ABI2, CTRB2,
FXR1, COPS8, CLASP2, BAX, KRT31, MEAK7, ACKR4, GRM8, NTRK2, AQP4, CA12, ATAD2, FZD9, LINC03124, ITGB5, IQCH, APPBP2, P4HA2

Down-regulated or lower (94):
- ABCC6 (ATP binding cassette subfamily C member 6)
- ACHE (acetylcholinesterase (Yt blood group))
- ACTA2 (actin alpha 2, smooth muscle)
- ADCY2 (adenylate cyclase 2)
- ADGRB1 (adhesion G protein-coupled receptor B1)
- ADM (adrenomedullin)
- AHSG (alpha 2-HS glycoprotein)
- AIMP2 (aminoacyl tRNA synthetase complex interacting multifunctional protein 2)
- AKT1 (AKT serine/threonine kinase 1)
- ANXA11 (annexin A11)
- AOX1 (aldehyde oxidase 1)
- AP2S1 (adaptor related protein complex 2 subunit sigma 1)
- APOB (apolipoprotein B)
- AQP9 (aquaporin 9)
- ARID4B (AT-rich interaction domain 4B)
- ASB4 (ankyrin repeat and SOCS box containing 4)
- ASMT (acetylserotonin O-methyltransferase)
- ASPN (asporin)
- ATP6V1D (ATPase H+ transporting V1 subunit D)
- ATXN1 (ataxin 1)
- AURKA (aurora kinase A)
- B4GALT7 (beta-1,4-galactosyltransferase 7)
- BAHCC1 (BAH domain and coiled-coil containing 1)
- BBS4 (Bardet-Biedl syndrome 4)
- BNC2 (basonuclin zinc finger protein 2)
- C14orf93 (chromosome 14 open reading frame 93)
- CALHM2 (calcium homeostasis modulator family member 2)
- CCL18 (C-C motif chemokine ligand 18)
- CCL5 (C-C motif chemokine ligand 5)
- CCNH (cyclin H)
- CD209 (CD209 molecule)
- CDKN2D (cyclin dependent kinase inhibitor 2D)
- CGGBP1 (CGG triplet repeat binding protein 1)
- CHL1 (cell adhesion molecule L1 like)
- CHMP1B (charged multivesicular body protein 1B)
- CLDN7 (claudin 7)
- CNDP2 (carnosine dipeptidase 2)
- CNPY2 (canopy FGF signaling regulator 2)
- COLGALT2 (collagen beta(1-O)galactosyltransferase 2)
- COLQ (collagen like tail subunit of asymmetric acetylcholinesterase)
- CRYGA (crystallin gamma A)
- CRYGB (crystallin gamma B)
- CRYGC (crystallin gamma C)
- CTNS (cystinosin, lysosomal cystine transporter)
- CYP1A1 (cytochrome P450 family 1 subfamily A member 1)
- CYP2A7 (cytochrome P450 family 2 subfamily A member 7)
- DENR (density regulated re-initiation and release factor)
- DMAC2L (distal membrane arm assembly component 2 like)
- DPH2 (diphthamide biosynthesis 2)
- EHD1 (EH domain containing 1)
- EHMT1 (euchromatic histone lysine methyltransferase 1)
- EPS8 (EGFR pathway substrate 8, signaling adaptor)
- ERAP1 (endoplasmic reticulum aminopeptidase 1)
- ESD (esterase D)
- FGA (fibrinogen alpha chain)
- GABRR2 (gamma-aminobutyric acid type A receptor subunit rho2)
- GATA3 (GATA binding protein 3)
- GBE1 (1,4-alpha-glucan branching enzyme 1)
- GPAA1 (glycosylphosphatidylinositol anchor attachment 1)
- GUF1 (GTP binding elongation factor GUF1)
- HEBP1 (heme binding protein 1)
- HLF (HLF transcription factor, PAR bZIP family member)
- HLTF (helicase like transcription factor)
- HSPH1 (heat shock protein family H (Hsp110) member 1)
- HYAL4 (hyaluronidase 4)
- IGF2R (insulin like growth factor 2 receptor)
- IGHM (immunoglobulin heavy constant mu)
- IL16 (interleukin 16)
- KCNA3 (potassium voltage-gated channel subfamily A member 3)
- LINC01565 (long independently transcribed non-coding RNA 1565)
- LRP10 (LDL receptor related protein 10)
- MACF1 (microtubule actin crosslinking factor 1)
- MAPKAPK2 (MAPK activated protein kinase 2)
- MELK (maternal embryonic leucine zipper kinase)
- MTCL1 (microtubule crosslinking factor 1)
- NCK2 (NCK adaptor protein 2)
- NPBWR2 (neuropeptides B and W receptor 2)
- NPY (neuropeptide Y)
- NUS1P3 (NUS1 pseudogene 3)
- PGM5 (phosphoglucomutase 5)
- PHKB (phosphorylase kinase regulatory subunit beta)
- PMP22 (peripheral myelin protein 22)
- POP4 (POP4 ribonuclease P/MRP subunit)
- PPP2R5D (protein phosphatase 2 regulatory subunit B'delta)
- PRP4K (pre-mRNA processing factor kinase PRP4K)
- RAB11FIP2 (RAB11 family interacting protein 2)
- RB1 (RB transcriptional corepressor 1)
- RECK (reversion inducing cysteine rich protein with kazal motifs)
- RNH1 (ribonuclease/angiogenin inhibitor 1)
- SGF29 (SAGA complex associated factor 29)
- SH3BP5 (SH3 domain binding protein 5)
- SNHG20 (small nucleolar RNA host gene 20)
- TSPAN3 (tetraspanin 3)
- VPS72 (vacuolar protein sorting 72 homolog)
